# Trisomy 21 Consistently Activates GSE79843 1

Organism: Mus musculus
Source: Enrichr library RNAseq Automatic GEO Signatures Mouse
Set type: genes differentially expressed between conditions of a GEO RNA-seq study

Up-regulated or higher (250):
4930447C04Rik, Abca4, Abcd2, Acp3, Acvrl1, Adarb2, Adgrl1, Adpgk, Angptl2, Anxa3, Apob, App, Aqp9, Atp5pf, Atp5po, Atp6ap2, Atp6v0a2, Atp8b4, B3gnt3, B3gnt5, Bag2, Baiap3, BC028528, Bcl2l14, Bin1,
Bpifc, C2cd2, Casp1, Casp12, Cc2d2b, Ccl9, Cct8, Cd244a, Cd300lb, Cd48, Cd52, Cd53, Cd59b, Cd6, Cd96, Cebpd, Cebpzos, Cenpm, Cfap298, Cfp, Chaf1b, Chdh, Clec4e, Comt, Copz2,
Coro2a, Coxfa4l3, Cpa3, Cryzl1, Csf3r, Csgalnact2, Cst7, Ctsg, Ctss, Ctsw, Cxcr2, Cyyr1, D16Ertd472e, Ddx28, Dhrs3, Dhx40, Dnajb11, Dnajc6, Dnph1, Dock9, Dpy30, Drp2, Dync2i2, Dyrk1a, Ehd3,
Emb, Emilin2, Emp1, Ethe1, Exoc3l2, Ezr, F2r, Fads3, Fcer1a, Fcer1g, Fcgr3, Fcrla, Ffar2, Fgd5, Fgf3, Fkbp1a, Fndc5, Fut8, Gabpa, Gart, Get1, GM20388, Gm3468, Gm43008, Gm8355,
Golm1, Gpr68, Grap, Grb7, H2-Q6, H2-Q7, H2ac20, Havcr2, Hemgn, Hk3, Hlcs, Hmgn1, Hsd3b7, Hspa13, Ier5, Ifitm1, Ifitm6, Ifnar1, Ifnar2, Ifnlr1, Igfbp7, Ighm, Ighv7-1, Igkv15-103, Il10ra,
Il1r1, Il27ra, Islr, Itgb3, Itgb7, Itm2c, Kif17, Klhl5, Klk8, Lag3, Lair1, Lama5, Lilrb4a, Lmo1, Ltn1, Ly6a, Lynx1, Lyz2, Mad1l1, Mapk11, Mcpt8, Mis18a, Morc3, Mospd3, Mrgpra2a,
Mrpl39, Msrb3, Mtnap1, Muc13, N4bp3, Ndufaf6, Nherf2, Nhsl2, Nin, Nkg7, Npas2, Nphs1, Cnp, Nrp1, Nsg2, Nxnl2, Or10x1, Otos, Padi4, Perp, Phaf1, Pigp, Plac8, Plekha7, Plxnb2,
Polr2g, Ppp3cc, Psmg1, Ptk7, Ptpn3, Ptpru, Pttg1ip, Rcan1, Rgcc, Rnf17, Rpl13a, Rpl23a-ps3, Rps12-ps3, Rps4l, Rpsa-ps10, Rrbp1, Rrm2, Rwdd2b, S100a4, S100a6, S1pr3, Samsn1, Scaf4, Selp, Sh2d5,
Slc28a2, Slc39a6, Slc39a8, Slc43a3, Slc68a1, Slco3a1, Slirp, Smad1, Smim11, Snx5, Sod1, Son, Sorl1, Spint1, Spns3, Ssr4, Stk39, Sulf2, Sytl2, Tcp1, Tiam1, Tjp1, Tmem163, Tmem171, Tmem273,
Tmem50b, Tmsb4x, Tnfsf8, Tnip3, Trap1, Trem1, Trim13, Ttc3, Ttyh2, Tufm, Unc45b, Uqcc3, Usp16, Usp2, Usp25, Vim, Vsir, Xlr4a, Xlr4b, Xlr4c, Xylb, Zcchc17, Zfas1, Zfp324, Zfp951

Down-regulated or lower (250):
2900026A02Rik, Abca3, Abca5, Abcg3, Abtb3, Ccr9, Acyp1, Adam22, Adrb2, Afp, Akt3, Ammecr1, Ankrd33b, Ankrd37, Arhgap12, Arhgef11, Arhgef15, Atat1, Bank1, Bcl2l11, Bmi1, Btg2, Btg3, Camk1d, Camk2d,
Camsap2, Camsap3, Cand2, Carhsp1, Cd2ap, Cd93, Cdc14b, Cdc42bpa, Cdk14, Cdkn1b, Cep112, Cep57l1, Chchd7, Chic1, Chl1, Chm, Chmp1b2, Clcf1, Clcn5, Clec14a, Clec16a, Clec9a, Clip3, Cln3, Cobll1,
Coch, Col4a1, Col4a2, Ctnnal1, Ctse, Cyria, Ddit4l, Ddx4, Dnase1l3, Ebi3, Ell2, Emcn, Hlf, Epha7, Ephb2, Ercc4, Etv3, Eya1, Fam110c, Fam219a, Fam43a, Fbxo30, Fgf11, Fgfr1, Fmnl2,
Fmo5, Foxj2, Fscn1, Gclm, Gcnt2, Gem, Gm16523, Gm7707, Gm973, Gp9, Grb10, Gucy1a1, Gxylt1, H1f0, Hdac9, Hid1, Hmga2, Hnf4a, Hoxa10, Hoxa9, Hoxb3, Htr2a, Icos, Iffo2, Ifit1,
Igf2, Igf2r, Igip, Irf2, Isca2, Itga9, Itsn1, Jarid2, Jup, Kctd6, Kdm6b, Kel, Klf3, Klhl21, Lancl3, Layn, Ldb1, Lin28b, Lix1l, Lonrf1, Lst1, Lztfl1, Magee1, Mamdc2, Map2k6,
Map4k5, Mcf2, Mecom, Mef2d, Mei4, Meis1, Mfap2, Mfsd6, Mindy2, Mllt3, Mmp15, Mmrn1, Morn4, Mpg, Mvp, Myh10, Myo5a, Myof, Nab2, Ncoa1, Neurl1b, Nfia, Nfrkb, Nkx2-3, Nr1h2,
Nrap, Nwd1, P2rx1, P4htm, Palld, Pard3b, Pbx1, Pde3b, Pde8b, Pdzk1ip1, Peg10, Phlda2, Phldb2, Plag1, Plcl1, Plekhg1, Plod1, Plxdc2, Plxnc1, Pou6f1, Ppargc1a, Ppp3ca, Prkg1, Ptgs1, Ptpn14,
Rab12, Rab39b, Ralgps2, Rap2a, Raph1, Rara, Rec8, Reck, Reps2, Rftn2, Rgl1, Rgp1, Rassf4, Robo1, RP24-77E13.10, Rrh, Rtkn, Runx2, Ryk, S1pr1, Sdc1, Selenbp1, Sema4c, Septin8, Ski,
Skil, Slc16a2, Slc16a9, Slc18a1, Slc22a21, Slc25a35, Slc30a1, Slc35d3, Slc38a9, Smagp, Socs2, Sox5, St6galnac5, St8sia2, Stab2, Stk38l, Syn3, Tbxas1, Tek, Tent4a, Tlcd4, Tle4, Tle6, Trbc2, Trbv1,
Trim30d, Trim47, Tsc22d2, Ttc39b, U2af1l4, Unc13b, Usp53, Wdr37, Wdr41, Xkr6, Zbtb6, Zc2hc1a, Zfp11, Zfp281, Zfp467, Zfp58, Zfp619, Zfp65, Zfp780b, Zfp827, Zfp865, Zfp973, Zscan26, Zscan30, Zxdc

Study: GSE79843
